Set: morantel-1798
Species: Homo sapiens
Database: Enrichr library Old CMAP
Set type: genes differentially expressed after treatment with a drug or compound
Resource: http://www.broadinstitute.org/cmap/

Up-regulated or higher (100):
CADPS2, SYT11, CDC25C, IFIT2, CEP43, CYLD, WDR1, B9D1, GPR17, RTL10, PTP4A3, RAD51B, GPR37, CYP20A1, VDR, ADGRG2, FZR1, MECP2, MEF2D, CTC1, ZNF552, ATG16L1, DHX34, SEPTIN9, DLL3,
APOL6, MED22, TFAP4, RNF19A, SLC68A1, IL2, COX11, CNTRL, RAD51D, MYOF, TRIM2, KCNJ8, IPO8, SMARCD1, TRIM23, CCDC88C, ZHX3, BBC3, PGK1, MLL4, KLF3, APBB3, PSD4, DBF4B, ARFIP1,
IL33R, NXT2, ABHD2, WWOX, PTGES, UBOX5, ABCC3, ZNF254, GABARAPL1, OTULINL, IKZF5, PRR15L, BMP1, CBFA2T2, FGF2, TUT1, PASK, U2AF2, TCAF1, ZNF492, KLK10, ESR1, AP1S1, CAPN2, GAMT,
ALDH4A1, ATP11A, DBNDD1, ACAN, JADE1, LHPP, VPS9D1, SLC35F6, ARG2, NGDN, VPS33A, RBKS, PITX1, MAPK11, SFTPB, TNFRSF8, EDNRA, MTMR11, WFDC2, GPRIN2, ORC4, ZNF609, ANKRD12, DCUN1D4, AAGAB

Down-regulated or lower (100):
- MARCHF8
- ACTG2 (actin gamma 2, smooth muscle)
- ALDH2 (aldehyde dehydrogenase 2 family member)
- ANKRD40 (ankyrin repeat domain 40)
- ARID4A (AT-rich interaction domain 4A)
- ASTE1 (asteroid structure-specific endonuclease 1)
- ATP8B2 (ATPase phospholipid transporting 8B2)
- BCCIP (BRCA2 and CDKN1A interacting protein)
- BOLA1 (bolA family member 1)
- CALCOCO1 (calcium binding and coiled-coil domain 1)
- CBX7 (chromobox 7)
- CDK5RAP2 (CDK5 regulatory subunit associated protein 2)
- CMKLR2 (chemerin chemokine-like receptor 2)
- DENND5B (DENN domain containing 5B)
- DMBT1 (deleted in malignant brain tumors 1)
- DNAL4 (dynein axonemal light chain 4)
- EFNA3 (ephrin A3)
- F3 (coagulation factor III, tissue factor)
- FAM50B (family with sequence similarity 50 member B)
- FBXL2 (F-box and leucine rich repeat protein 2)
- FER (FER tyrosine kinase)
- FIRRM (FIGNL1 interacting regulator of recombination and mitosis)
- FOXD1 (forkhead box D1)
- FUZ (fuzzy planar cell polarity protein)
- FZD3 (frizzled class receptor 3)
- GALNT12 (polypeptide N-acetylgalactosaminyltransferase 12)
- GATC (glutamyl-tRNA amidotransferase subunit C)
- GCA (grancalcin)
- GID4 (GID complex subunit 4 homolog)
- HERC1 (HECT and RLD domain containing E3 ubiquitin protein ligase family member 1)
- HIRA (histone cell cycle regulator)
- HYMAI (hydatidiform mole associated and imprinted)
- KAT2B (lysine acetyltransferase 2B)
- KIAA0753 (KIAA0753)
- KIN (Kin17 DNA and RNA binding protein)
- KLHDC4 (kelch domain containing 4)
- LGALSL (galectin like)
- LIG1 (DNA ligase 1)
- LOC729799
- LRFN4 (leucine rich repeat and fibronectin type III domain containing 4)
- MANBA (mannosidase beta)
- MAPK12 (mitogen-activated protein kinase 12)
- MB (myoglobin)
- METTL22 (methyltransferase 22, Kin17 lysine)
- MIS12 (MIS12 kinetochore complex component)
- MPP3 (MAGUK p55 scaffold protein 3)
- MTG1 (mitochondrial ribosome associated GTPase 1)
- MYLK (myosin light chain kinase)
- MYO1E (myosin IE)
- NEK4 (NIMA related kinase 4)
- NHLRC2 (NHL repeat containing 2)
- NSD1 (nuclear receptor binding SET domain protein 1)
- OGFRL1 (opioid growth factor receptor like 1)
- OVGP1 (oviductal glycoprotein 1)
- PCOLCE (procollagen C-endopeptidase enhancer)
- PFAS (phosphoribosylformylglycinamidine synthase)
- PIM2 (Pim-2 proto-oncogene, serine/threonine kinase)
- POLH (DNA polymerase eta)
- POLR1B (RNA polymerase I subunit B)
- POU2F1 (POU class 2 homeobox 1)
- PPP6R3 (protein phosphatase 6 regulatory subunit 3)
- PRKX (protein kinase cAMP-dependent X-linked catalytic subunit)
- PRPF38B (pre-mRNA processing factor 38B)
- PRSS8 (serine protease 8)
- PTK7 (protein tyrosine kinase 7 (inactive))
- PTPN14 (protein tyrosine phosphatase non-receptor type 14)
- PYCR3 (pyrroline-5-carboxylate reductase 3)
- QTRT1 (queuine tRNA-ribosyltransferase catalytic subunit 1)
- RAB33B (RAB33B, member RAS oncogene family)
- RAD54L2 (RAD54 like 2)
- RARS1 (arginyl-tRNA synthetase 1)
- RBM23 (RNA binding motif protein 23)
- RCBTB2 (RCC1 and BTB domain containing protein 2)
- REV3L (REV3 like, DNA directed polymerase zeta catalytic subunit)
- RGL1 (ral guanine nucleotide dissociation stimulator like 1)
- SLC25A10 (solute carrier family 25 member 10)
- SLC29A3 (solute carrier family 29 member 3)
- SLC35E3 (solute carrier family 35 member E3)
- SMUG1 (single-strand-selective monofunctional uracil-DNA glycosylase 1)
- SNUPN (snurportin 1)
- SPATA2L (spermatogenesis associated 2 like)
- STBD1 (starch binding domain 1)
- STK25 (serine/threonine kinase 25)
- TGFB3 (transforming growth factor beta 3)
- TIMM10B (translocase of inner mitochondrial membrane 10B)
- TIMM50 (translocase of inner mitochondrial membrane 50)
- TMEM132A (transmembrane protein 132A)
- TMEM160 (transmembrane protein 160)
- TMUB2 (transmembrane and ubiquitin like domain containing 2)
- TOM1 (target of myb1 membrane trafficking protein)
- TSKU (tsukushi, small leucine rich proteoglycan)
- USP8 (ubiquitin specific peptidase 8)
- VWA1 (von Willebrand factor A domain containing 1)
- YIPF1 (Yip1 domain family member 1)
- ZC3H4 (zinc finger CCCH-type containing 4)
- ZNF134 (zinc finger protein 134)
- ZNF324 (zinc finger protein 324)
- ZNF668 (zinc finger protein 668)
- ZNF862 (zinc finger protein 862)
- ZW10 (zw10 kinetochore protein)
